Interleukin 17C_human_keratinocyte_GDS4807_ligand:172
Homo sapiens, Enrichr library Ligand Perturbations from GEO

Study: GDS4807
Set type: genes differentially expressed after treatment with a ligand
Resource: http://www.ncbi.nlm.nih.gov/geo/

Up-regulated or higher (315):
A4GNT ABCA6 ABCC4 ACTL8 ADAMTS4 ADCYAP1 ADH6 ADRA1B ALDH8A1 ANKFN1 ANXA2R AOC1 APOBEC3G APOBR APOL4 ARHGAP6 ART3 ASAP1-IT1 ASMT ASPNAT B3GAT1 BARX2 BCL2A1 BCL3 BEND5
BIRC7 BLK BMS1P1 BRSK1 C11orf96 C17orf100 C17orf67 C1QB CABP7 CACNA2D4 CACNG5 CALCR CALD1 CAMK4 CBX3P2 CCDC144BP CCL1 CCL2 CCL20 CCL28 CCL5 CCNB3 CD34 CD86 CDH12
CDH19 CELF6 CEP170 CFAP95 CIDEA CIMIP2B CLCA2 CLCN4 CLGN CMYA5 CNIH3 COL11A1 COL3A1 COXFA4L3 CPED1 CSF2 CSF3 CSPG4P5 CTAG1A CTCFL CXCL1 CXCL2 CXCL3 CXCL8 CYP4F11
CYTH4 DCHS1 DCUN1D3 DDO DES DKK4 DKKL1 DMBX1 DNAJC12 DOC2A DPPA2 DSG1 DSG3 DUSP7 DYNC1I1 EDNRB EEF2K EGFR-AS1 ELAVL3 ELMOD1 EMX2 ENPP5 ERLN ERVH48-1 FAM223B
FAM90A1 FAT3 FGF17 FLJ30064 FLJ38668 FLVCR2 FOS FSIP1 GABRA3 GAFA1 GALNT12 GAP43 GCNT4 GDF2 GLYATL1 GRAP2 GRIP1 GUCY1B1 HCG4 HELB HJV HOTTIP HOXA6 HSPB7 ID4
IGFALS IGKV1-5 IGSF5 IL17D IL20 IL26 IL36G IL6 INSR IRF6 ITGA1 KCNC1 KCND2 KCNJ11 KCNJ13 KCNJ8 KIAA0408 KRT34 KRT37 KRT80 LCE3B LHX2 LINC00189 LINC00301 LINC01016
LINC01101 LOC100129917 LOC100130285 LOC100131289 LOC100506699 LOC100507165 LOC101060157 LOC101927178 LOC101927221 LOC114224 LOC389332 LOC440330 LOC644450 LRTM2 LSMEM2 LYPD6 MAGEA9 MAP3K8 MARCHF3 MARCHF4 MBD5 MED12L MEGF11 MICOS10P1 MIR4453HG
MMP10 MRGPRG-AS1 MSC NCAN NECAB2 NFKBIZ NLGN3 NME8 NOX4 NPLOC4 NPTX2 NR0B1 NR4A2 NR4A3 NRG2 NUDT10 OBP2B OGN OLR1 OR1L4 OR4S1 OSER1-DT OTUD6B PAN2 PAWR
PCAT7 PCDHB12 PDGFRL PDLIM3 PEG3-AS1 PLA2G12B PLAUR PLP1 PLXND1 PNCK PNMA6A POMK POTEC POU2F2 PRDM12 PRSS35 PSD PTCD2 PTPN22 PTPN7 PYGO1 RAB3C RASA3 RASGRF2 RBFOX3
RFPL1S RGN RGPD2 RGS22 RHAG RNASE6 RND1 RNF152 RNF169 RPA4 RRAGD RSKR RUBCNL RUNX3 SAA3P SAMD12 SAMHD1 SARM1 SCNN1A SCUBE2 SELENOM SERPINA10 SERPINC1 SFTA1P SFXN1
SH2D1B SHH SHISA3 SHOX2 SLC10A4 SLC19A4P SMN2 SOBP SOD2 SOSTDC1 SPINK4 SPMIP3 SPRR2C SRCIN1 SRP14-DT ST3GAL6-AS1 STAC STEAP4 STON1-GTF2A1L SVOP SYN2 SYN3 SYT17 TAFA5 TAS2R13
TBX21 TEC TEK TFDP3 THRSP TIGD7 TIMP4 TLR7 TMEM147-AS1 TMEM163 TMEM266 TMEM270 TMEM81 TMOD4 TMPRSS15 TNFAIP6 TNFSF11 TRAF3IP3 TRARG1 TTC39A TTR UGT2B4 VCX VRTN WASL
WIPF1 WNT3A WT1 YWHAH-AS1 ZC3H12A ZIC3 ZMAT4 ZNF345 ZNF385D ZNF451 ZNF454 ZNF556 ZNF680 ZNRF2P1 ZYG11A

Down-regulated or lower (285):
LOC284912, SERPINA4, P2RY8, FLRT1, VAMP1, FLJ13744, COL4A3, SLC25A5-AS1, LOC728705, HFM1, SYCN, SLC7A7, DNAAF11, MPV17L, FAHD2CP, S100A1, PLSCR4, INMT, C2orf15, VLDLR-AS1, STAG3L3, PODXL2, PLEKHB1, ZNF227, DDC,
USP27X-DT, MGC16142, LEMD1, HS6ST3, PADI1, PPP1R36, DNAI3, RGS9, GLRA3, GLI1, RPRM, CCL23, SLC17A2, DNAJC28, GDF1, EGR2, CA11, IZUMO1, NCKAP1L, MATN1-AS1, CEACAM5, HEPN1, LTK, TMEM121B, DUOX1,
AQP7, TMEM150C, PRND, LOC100130357, HAND2, TLR5, CYP27A1, GSC, ASPN, KDR, SAMD3, GAB3, CCDC13, DUOXA1, UNC5CL, GGNBP1, USHBP1, FLJ31356, ZNF702P, STUM, PPP1R1B, CCDC40, EOGT, LINC00662, FLJ37035,
AKR1D1, CELA3B, EID2B, ABCA13, VIT, LINC00515, PCDH17, XKR3, LOC100506548, GPR160, LTF, CXorf65, KCNAB1, LOC100130456, BPIFB3, ZNF529-AS1, RIBC2, C1QTNF4, TMPRSS12, HOXB5, NEU4, PVALB, SSPOP, ANKRD20A9P, GDPD4,
MPPED1, PTPN20, ADGRF1, ZNF608, GP2, LINC00491, SPATA6L, PLPPR1, EFCAB6, HBG2, MS4A3, ZNF382, CASC2, BAALC, DSCAM-AS1, FSHB, WSCD1, GATD1-DT, GAS5-AS1, PCDHGA3, SNCAIP, PCDH9, CTHRC1, DCSTAMP, MKX,
PCYT1B, TTTY2, ESYT3, SLC44A5, RGMB-AS1, COMP, NPY1R, AMN1, NEU2, SLC30A10, TMT1B, CD74, CKMT2-AS1, RFPL3S, GAGE3, TTLL6, LINC00663, B4GALNT4, STS, ART4, PTGES3L-AARSD1, VTCN1, LOC284412, LOC284072, FRMPD4,
KRT79, NLRC4, A1CF, H1-9P, MAP1LC3C, ITLN2, SLC1A1, ZFHX4, MYH7, TRIM42, KLRK1, ZNF835, SH3RF3, LOC439938, CDH10, LINC00471, STON1, ODAM, SGCD, CD207, LINC01558, FLJ31715, MNX1-AS1, WIF1, CPA2,
SDR16C5, MAPT, CCDC17, IL34, TMEM178A, OR51A7, ASCL3, IFNB1, POU5F1P4, FLJ12825, CTAGE10P, DPPA5, COLGALT2, DCHS2, CACNA1I, NCAM2, ANO6, MTX3, SYT6, AIM2, DMRTB1, STH, COLEC11, PPARGC1A, PIK3C2G,
GUSBP10, SYT12, HOXA2, CST1, SLC47A2, ANKRD44, SAMD7, B4GALNT2, APOL3, PRKACB, CASP12, ADGRL3, CPS1-IT1, CPT1B, LRRC37A3, RGS4, OTUD3, SIDT1, HOXC6, MYL3, SGCG, SCML2, STEAP2, LYG2, FGF21,
GPRASP1, DNAH8, TRAF3IP2-AS1, MLC1, AMZ1, LIN28A, ANKS4B, KLF1, FBXO27, ABCC9, SOS1, VPREB1, GCKR, MORN1, GYPE, KCNQ1, KIR2DS2, IFNAR2, MYO18B, AMPD1, ZNF850, ZNF596, PHKG1, PKNOX2, IL16,
FAM111B, TLR4, NLRP4, TMEM240, CAPN9, SRARP, REXO1, KLHL28, H2AC1, FUCA2, MMACHC, MIAT, ZNF785, POTEG, CNGA4, SEPTIN1, ISL1, ZNF19, PAGE5, OR51E1, ROS1, OAS1, CLDN17, KASH5, AFAP1-AS1,
MRPL42P5, IGFBP1, LOC100505912, TNMD, THAP9, TSKS, LOC100505851, GCNT2, PPFIA2, CLCA3P
